Organism: Homo sapiens
Source: CM4AI KOLF21J CRISPRi Gene Perturbation Atlas, Harmonizome

Up-regulated genes (253):
PPP1R27 FMR1 TRIM50 KATNBL1 NUP42 PTPN20 OR14A16 CCDC198 CPO CNTNAP4 PDE12 OR5V1 PATE2 ODC1 RGPD3 ROBO1 MARK2 GABRA4 CEP128 AOC1 PDE4D C2orf66 MRAP MEIG1 SFTPD
VAMP8 CPSF4L KLLN ZMYND15 FAM184B CASP5 NTM PITX3 SPACDR VSIR CFAP74 TLR1 PDC OR13A1 GGT7 FUT6 ZNF534 ZBTB5 GJC2 CXXC5 ANAPC1 GLMN DEFB124 CDH22 TRIM54
CNGB3 IGFL3 CX3CL1 CXCL14 LAMP3 SURF6 SAMD7 LST1 DHRS9 MATN3 RAB17 ASB12 LRRC46 EMP1 HORMAD1 ASIC3 NPNT FBXO9 CXCL2 RAB44 PCED1B ZDHHC22 AEBP2 ASIC4 KRAS
CARNS1 C3orf62 PAFAH1B1 RABGEF1 KCNV2 KCNJ1 MAB21L1 ALG10B TIE1 TXLNB RASSF10 SGSM1 ZNF560 NTRK1 BMP5 LARP1 GZMM DAW1 PTCHD4 TAC4 ZNF471 ACTL10 CLSTN2 IL12RB2 PAK1IP1
ERICH3 TMPRSS15 CLEC20A WNT8B MPIG6B ZC3H12D THTPA FNDC5 DNAH8 CRHR1 TNFRSF9 OR2A7 YIPF7 ADCYAP1 FBXO47 ROBO2 KCTD9 CCR6 NPR3 PCDHB14 ZEB2 SBSN TRPM1 RMP24 SOHLH2
CIMAP1A MTCL3 TSPAN1 AP1G1 EMX2 SAMHD1 CTF1 GNAT3 MDH1B CAPN11 CYP17A1 SLC6A18 MAP3K2 SNAI2 TEKT5 BSDC1 CCNH ZAP70 ESPNL THAP10 ACTL8 SLC6A7 STMN4 TMEM132D ZNF831
SLC5A11 APOL6 SERPINB4 SLCO2A1 CBLN1 PRPH2 TMEM61 PKD2L1 BOLL TM7SF3 MARCHF7 ENSA TUBGCP5 TMEM204 HPCAL4 NMBR CHST5 SLC46A2 APOC2 MALT1 GNRHR STRA8 PTPRK FOLR2 DNAH2
SPAM1 SPAAR PHLDB2 LGALS4 TTLL3 ZMYND8 SCGB3A1 PRB1 TAS1R1 AADACL3 CCN5 SLC6A13 TUT1 EIF5 CLEC19A RSPH14 KCNMB1 GTF3A ROBO4 EMX1 ADAM20 SLC1A7 COL20A1 PDE7B WFDC10A
PLEKHG4 ALX4 MISP3 DET1 STAP1 CSNK2A2IP IFT122 MCHR1 DRD1 SERPINA6 GCNT7 OSTN MOGAT3 CPN2 LHFPL7 ZNF33B PGBDF CELA2B UNC93A F10 HBA2 GAL3ST2 ZNF71 UGT1A8 TUBA3D
OXER1 JCHAIN OR56A4 FLCN GAPVD1 LOC122526780 OSCAR SIGLEC16 BDP1 RPE65 SLC22A14 SMIM22 TSPOAP1 BICRA MOV10L1 AADACL4 OLIG1 GARIN1A FGF16 ROBO3 HGD LRRC8E MSLN TM4SF1 NUP160
GNB5 RSPH1 GALNT15

Silenced gene: PPIL1
